Organism: Homo sapiens
Source: Enrichr library RNAseq Automatic GEO Signatures Human
Set type: genes differentially expressed between conditions of a GEO RNA-seq study

Up-regulated or higher (250):
AC010970.2 AC074141.1 AC093616.4 ACBD3 ACVR1 ACVR1C ADAMTS3 AGPS AHDC1 AL049829.1 ALCAM AMOTL2 ANKRD1 ANTXR2 ASS1 ATP1B1 ATP6V1A B3GALNT1 B3GNT9 BAIAP2L2 BEX1 BMP8B BPNT2 CAND2 CANX
CASKIN1 CCDC50 CCDC71L CCNC CCND1 CD276 CD36 CD79B CDADC1 CDC42EP1 CDKN1A CDS2 CDV3 CKMT1B CLDN1 CLEC2B CLIC6 CNNM1 COL6A1 COQ10B CORO2A CPA2 CPA4 CRIM1 CSF1
CSGALNACT2 CT55 CTD-2583A14.10 CTXN1 DBN1 DCAF1 DENND5B DESI2 DNAJC22 DUSP16 DUSP2 DUSP5 DUSP9 DYRK3 DYSF EDA2R EI24 ELF4 ELL2 EPHA2 EPS15 FANCF FAS FBN1 FBXO32
FERMT2 FGFR3 FGFR4 FGFRL1 FKBP1A FLNC FMR1 FRMD4B FRMPD4 GADD45A GNG5 GNPNAT1 GPR27 GRB2 GTF2B GZMM H2AC18 HEATR1 HEATR5A HRNR IFRD1 IL13RA2 IL24 IL27RA IL4R
ITGA3 ITGA5 ITGB1 ITLN2 JDP2 JUN KCNAB2 KIAA0040 KLHL30 KRT18 KRT81 KRT86 LA16C-306E5.2 LAPTM4B LCN10 LGR4 LIMS2 LPXN LRFN1 LRFN4 LRP12 LRRC8E LURAP1L LYN M6PR
MAP2K4 MAP4K3 MAPK6 MDK METRN MFAP2 MIGA1 MOSPD1 MRGPRX4 MRPL34 MRS2 MYCBP2 MYO5A MYRF NAA50 NABP1 NIBAN1 NIPAL1 NLRC3 NPTXR NT5E NUDT11 NYNRIN OBSCN OBSCN-AS1
PABPC4 PALM2AKAP2 PAPSS2 PCOLCE2 PDE4A PDLIM1 PGRMC1 PHLDA2 PHLDA3 PLCD3 PLPP2 PLPP4 PLXNB2 PNMA3 PNPO POPDC3 PPARG PPP2R5A PPP4R3A PREX1 PROS1 PRR5 PRXL2C PSTPIP2 PTGER3
RAB15 RAB33A RAB3IL1 RAPGEF3 RGS2 RHOA RIN1 RIN2 RMDN3 RP1-272E8.1 RP11-216L13.21 RP11-438J1.1 RPL6P27 RPS27L RYK S100A2 S100PBP SACK1H SCRN1 SEC24A SEMA3F SESN1 SESN2 SGCB SGMS2
SH2D5 SLC29A1 SLC30A1 SLC30A9 SMIM15 SNAI1 SOCS2 SPHK1 SPINK1 SPOPL SRPRB SRRM3 SSU72 ST13 STAM STING1 STRADB STX6 SYNC SYNE3 SZRD1 TDRD7 TECPR2 TGFBR1 TIMP1
TINCR TM4SF19 TMEM164 TNFRSF10A TNFRSF10B TNFRSF12A TRAF3IP3 TRIM22 TRIM47 TRIP6 TRNP1 TST TTC39A TYRP1 UBE2G2 UBR1 UNC13D VPS4B VSIR VSTM2B WASF1 WASF3 WNK2 WWC2 ZMAT3

Down-regulated or lower (250):
ABCA5, AC090945.1, ACVR2B, ADAM10, AFG3L1P, AGBL2, AKAP12, ALDH4A1, ALG10B, AMN1, AMY2B, ARB2A, ARHGAP11B, ARHGAP19, ARL13B, ARNT, ASF1B, ATE1, ATG4C, ATP7A, ATPSCKMT, AZI2, BCL2L2, BHLHE22, BIRC3,
BORA, BTBD8, C18orf54, C1RL, C7orf25, C9orf72, CAPN3, CASQ1, CAV1, CBX5, CCDC14, CCL2, CCM2, CD2AP, CDCA3, CDCA8, CEBPD, CENPK, CENPQ, CENPU, CEP152, CEP57L1, CERKL, CFAP70, CHKB-CPT1B,
CHL1, CILK1, CIT, CLCN5, CLDN15, CNPY4, CNTRL, COL15A1, CTBS, CTNNA2, CXCL1, CXCL10, CXCL2, CXCL3, CYB5R5, DCAF17, DENND4A, DEPDC1B, DIAPH3, DLX1, DNASE1, DPYSL2, DPYSL3, DZIP3, EFCAB13,
EFHC1, ELOVL5, EPHA3, ERLIN2, ESPL1, FAHD2CP, FAM149B1, FAM161A, FAM20B, FAM234A, FANCG, FAR1, FBXO43, FGGY, FN1, FRG2DP, FRS3, GAA, GABPA, GBP2, GJB2, GLI1, GNPTAB, GOLGA1, GRAMD1C,
GSTA4, GSTZ1, GTF2IRD2, GXYLT1, GYG2, HACL1, HAS2, HEXIM2, HFE, HMGN2, HMMR, IFT88, IGFBP3, IL6, INCENP, IQCH, IQGAP3, ITGA4, KANK2, KATNAL1, KCTD9, KDM2B, KIAA0408, KIF14, KIF15,
KIF18B, KIF2C, KIF4A, KIF6, KIFC1, KLF9, KLHDC1, KLRK1, KNTC1, KRABD2, LARGE1, LRRC20, LRRC28, LRRC46, LRRTM4, LUC7L2, MAD2L1, MAP9, MARS1, MBOAT2, MEGF9, MELK, MGAT5, MIMS2, MMAB,
MOSPD2, MPHOSPH9, MTMR10, MXD3, MYB, NBPF3, NCAPG, NDE1, NEDD1, NEK3, NFKBIA, NMRK1, NTS, NUDT15, OMA1, OPHN1, PAFAH2, PAQR8, PDE3A, PEG10, PFN1P4, PIF1, PLA1A, PLEKHA2, PLEKHB1,
PLK4, PMM1, PMS2P5, POC1A, POLK, PPIP5K2, PRELP, PRR16, PTBP3, PTER, PTGS2, PTPN18, PYGL, RAD51, RAD54L, RP11-697N18.3, RP5-966M1.6, SCML4, SEPTIN10, SERPINA3, SLC25A40, SLC68A1, SPACA9, SPC24, SPDYE15,
SREK1, SRGAP2D, ST3GAL3, STARD13, STAT3, STRN, STXBP3, SVIP, SYNJ2BP, SYP, TACC3, TAPBP, TBC1D31, TBC1D5, TCAF1, TCEANC2, TCTA, TENT5A, TGDS, TGOLN2, THAP5, THNSL1, TICRR, TIFA, TIMELESS,
TMEM150A, TMEM170B, TMEM198B, TMEM248, TMEM268, TNFRSF11B, TNFRSF21, TOR1B, TRAIP, TRPM1, TTN, TXNDC16, UBD, UBE2T, UGDH, UGGT2, UHRF2, USP8, VIPAS39, WDR17, ZBTB37, ZGRF1, ZNF37BP, ZNF519, ZNF658B

Set: Wm1976 Sirna Non-Coding Slncr GSE116188 1
Study: GSE116188
